Organism: Homo sapiens
Source: Harmonizome dataset CM4AI KOLF21J CRISPRi Gene Perturbation Atlas
Set type: gene perturbation
Association: gene-gene perturbation associations by differential expression of gene A following perturbation of gene B
Measurement: gene expression by RNA-seq

Increased expression (222):
PROK2, SPMIP2, BBOF1, MESP2, GLRA1, LPAR6, NPIPA5, COL20A1, DCAF12L1, ESRRG, IL18, EPN3, CCDC163, CBY3, DNAH12, OR2A7, CAMK1G, LCMT2, NAT1, AIPL1, SNAP91, CDH23, PROKR1, ZACN, SOX21,
DDX47, TMEM114, MICAL2, CES3, NKX3-1, MEP1B, PLVAP, GJA5, GJA3, HRH1, ADRB2, PON1, MYD88, CA9, TNS4, DLX4, C8orf74, YY2, LRRC27, LRRC63, ATOH7, FBLN7, HNRNPA1L2, DGAT2L6, ZNF469,
DRICH1, NRAS, GSTM2, NME8, KCNJ4, SLC22A13, CSMD3, PRR22, SP140, H2AC13, DEPP1, PHETA1, TTLL13, STYXL2, FAM13C, UCMA, LRRC75B, CAPN9, LRATD1, CATSPERZ, ZC3H11C, TNS1-AS1, IRF2-DT, C1orf232, NPIPA6,
SMIM45, H2BC26, FYB2, MYMK, SLC2A2, ACYP1, PROZ, MSX1, TMEM236, NR1I3, ANXA10, GAS1, ZSWIM3, AMBP, RPS11, CAPN11, TLR6, APOBEC4, TMEM40, TSPAN8, ADORA2A, TBX10, PRDM6, HSH2D, BLNK,
GTSF1, SLC12A5, IZUMO1, ABCA2, CMTM2, RNFT1, GLT1D1, FRAT1, COX6A2, SMR3A, APBB3, ENTPD3, MUC16, PLEKHN1, NOX1, SLCO2A1, KLHL6, DOC2B, APOH, DUSP28, FOXP2, PDCL2, TMEM132E, SOWAHA, ZNF703,
CDC20B, VWA7, SEC14L4, CD247, EFCAB12, FAIM2, NAT2, RIN1, KLHDC1, SERPINB8, SAMD4B, C10orf105, CISH, PGR, PRTN3, TEKT5, PDZRN4, C20orf144, PTH2R, CHRNA9, PTPN20, MXRA5, LSMEM1, SPHKAP, GCNT7,
BCAS1, SMCO2, ITPKA, PFKFB1, TSHR, SLC51B, GABRG1, ACAN, PITX3, C16orf54, IRX3, NLRP7, KIF19, WFDC10B, HHIPL1, CHRNA10, ZXDA, EPHB3, METTL24, LHX1, FADS6, PROM2, GH1, LXN, PRSS21,
ALDOC, DPM3, INPP5K, NPIPA1, AIMP2, CCDC60, PHOSPHO2-KLHL23, MDM4, RTF2, C7orf25, DRAP1, ABHD6, PITPNB, RHOC, DCAF7, RPS20, COL1A2, KIF5A, PPM1D, SHPK, GRIN2B, UTP18, CHRM2, ZNF677, DET1,
MED25, SLC11A2, PDE4C, TUBB, PWWP3A, POLR3E, ABCB1, PAOX, SSC4D, SPHK1, SMG1, ARRDC2, CD6, GPR87, HSD3B7, DPEP3, RTKN, PIWIL4, URM1, DAAM1, TMEM60, MEX3D

Decreased expression (105):
CLDN19, EXOC3, SLC35G1, RTN1, DMPK, STAT6, ZNF250, SPSB1, TWF2, ZNF354B, ZNF594, MEI4, USH2A, MPP3, EML1, ZNF428, PLSCR4, SLCO4C1, VAV3, TMEM74, NKX1-2, RGS7BP, PARP16, PHACTR2, UBE2E1,
SRR, TMEM63B, MAP2K5-DT, LEFTY1, ZDHHC5, STXBP2, COPS8, RNF43, ITPRID1, CALHM6, C1orf202, SLC66A1, THAP8, BARX1, TRPA1, SEMA3C, PEX12, FAM78A, TMEM278, PCDHA9, SYNJ1, NOMO2, STX19, ZNF584, USP6,
RBM11, CSF1, PDZK1, CLPSL2, MSR1, SCARF2, RASL12, SLC24A1, CCDC73, SMYD2, NBPF8, NIF3L1, ZFAND2B, KCTD16, FERMT3, GPATCH3, SLC22A4, MAN2A2, WIF1, ATAD3C, OTX1, NCR1, THNSL2, WNK1, PCYT2,
TMEM128, EFCAB14, CCR5AS, KBTBD8, DDIT4L, CDX4, ZNF780A, COMMD5, ZC3H10, ACSM6, TIPRL, TAB3, DPY19L1, LYAR, LPXN, KBTBD3, SPICP3, GPR141, FH, RBL2, CCDC69, WTIP, FOSL1, MYCN, ARSK,
C8orf34, ANO2, ZBTB41, SOCS7, NEK4

Set: RPL11
ribosomal protein L11. Ribosomes, the organelles that catalyze protein synthesis, consist of a small 40S subunit and a large 60S subunit. Together these subunits are composed of 4 RNA species and approximately 80 structurally distinct proteins. This gene encodes a ribosomal protein that is a component of the 60S subunit. The protein belongs to the L5P family of ribosomal proteins. It is located in the cytoplasm. The protein probably associates with the 5S rRNA. Alternatively spliced transcript variants encoding different isoforms have been found for this gene. As is typical for genes encoding ribosomal proteins, there are multiple processed pseudogenes of this gene dispersed through the genome. [provided by RefSeq, Dec 2010] (NCBI Entrez Gene Database, 6135)
